Organism: Homo sapiens
Source: Enrichr library HDSigDB Human 2021
Set type: gene signatures collected for Huntington's disease research
Resource: https://www.hdinhd.org/

Genes (121):
AASS, ABHD1, ACY3, ADCK5, AGTR1, AK4, AK4P3, AMZ1, ANAPC5, ANGPT1, ANKRD6, ARFGAP3, ARHGAP36, ARHGAP6, ARPC1B, BRS3, CALCR, CAMK1G, CCDC148, CD200, CD82, CDC7, CDKN1C, CELF6, CFAP410,
CHDH, CHODL, CLDN14, CNGA3, COL5A2, COL9A2, CRIP2, DCAF12L1, DCAF12L2, DCDC2, DPF1, DRC1, DYNC1I2, E2F2, ECEL1, EFNA5, EFS, FAM107B, FLNC, FLOT2, FMO1, FUZ, GAL, GALNT10, GALNT11,
GLRA2, GPC4, GRK4, H2BC10, H2BC21, H2BC4, H2BC5, H2BC6, H2BC7, H2BC8, HCRTR2, IRS4, ITGAD, JPT2, KCNK2, KRT15, LAD1, LRRTM3, MAGEL2, MARCKSL1, MATN2, MCM6, MEI4, NMUR2, NPHP1,
NPR3, NPY1R, NPY2R, NPY5R, OPRK1, OXTR, P4HA3, PARP12, PCDH8, PLAGL1, PLPP2, PLSCR1, PPL, PROSER3, RAB26, RADX, RAG1, REC8, RFTN1, RNF145, RXRG, SEMA3F, SERPINA3, SHISA8, SIN3B,
SLC34A3, SLC45A3, SLC7A3, SMARCA1, SMOC1, SOX8, SSTR1, SSTR5, SULF1, TCERG1L, TEKT2, TFPI2, TMC3, TMC6, TMEM150A, TNFRSF13C, TRPC7, VAT1, VWA5A, ZFP57, ZNF488

Gene set: Up-regulated Genes In Hypothalamus/Thalamus Of HD Q175 Mice PMID26900923
Study: PMID:26900923
